Organism: Homo sapiens
Source: Enrichr library RNAseq Automatic GEO Signatures Human
Set type: genes differentially expressed between conditions of a GEO RNA-seq study

Up-regulated or higher (250):
AC013461.1, ACO2, ACTN1, ACVRL1, ADAMTS18, ADAMTS19, ADM2, ADSL, AHNAK2, AK5, AKR1B10, AKR1C1, AKR1C2, AKR1C3, AKT1, AL135787.1, ALAS1, ALDH1A1, ALDH3A1, ALDH3A2, ANGPT1, ANK3, ANPEP, APCDD1L, APOBEC3B,
ARFGAP3, ARG2, ATF4, ATP5MJ, ATP7A, ATXN10, BLVRB, BMP7, C1R, C22orf46P, CA8, CALN1, CARD16, CASP1, CASP4, CBLN2, CCDC3, CCNB3, CDH6, CELSR1, CEMIP, CES1, CHST15, CHST3, CLU,
COL12A1, COL3A1, COL5A2, COLEC12, CSF1, CTSB, CXCL8, CYB5R3, CYBRD1, CYP1B1, DBI, DHRS2, DOCK10, DOCK11, DSCR8, EFEMP1, EIF2B2, EIF2S1, EIF5, EMILIN1, EP300, EPAS1, EPDR1, EPHB2, EPHX1,
ERG28, F2RL2, FAHD1, FAM133A, FAM20C, FARP1, FBLN1, FBN1, FOXF1, FOXF2, FTH1, FTL, G6PD, GALNT3, GCLC, GDF15, GH1, GLDN, GLI3, GPX3, HGF, HMGCS1, HNMT, HS6ST1, HSD17B2,
HSPA1A, ID1, ID3, IDH1, IER3, IGF2, IGFBP7, IL10RB, IL13RA2, INHBA, ITGB5, JAG1, JAK1, JDP2, KCNE4, KIAA0930, KREMEN1, KRT17, KYNU, L3MBTL2, LAMC3, LBH, LINC03040, LRP5, LTBP2,
LTBP3, MAGEB2, MAP2, MATN2, MCTP1, MDK, MGST1, MIEF1, MMP3, MRC2, MRTFA, MSC, MYPN, NBL1, NCOA7, NDUFA6, NEO1, NETO1, NFE2L2, NIBAN1, NPC1, NQO1, NRIP1, NRP2, NUMB,
OLR1, OSGIN1, P3H2, PACSIN2, PAMR1, PCDH10, PCSK9, PDE1C, PDE4A, PDE4B, PDE5A, PDGFD, PGF, PHF21B, PIR, PLEKHA6, PLSCR4, PMM1, POLDIP3, POLR3H, POSTN, PPARA, PPP1R7, PSEN1, PSMC1,
PTGR1, PTN, PTPRJ, PTPRM, PTX3, PXDN, RAB3GAP1, RAC2, RANGAP1, RBMS1, RDH11, RFTN1, RGS18, RND3, RNF123, RPS19BP1, RPS6KA2, RRBP1, RRP7A, S1PR3, SALL1, SCARA3, SDC3, SEL1L3, SERPINH1,
SH3RF3, SHISAL1, SIPA1L1, SLC20A1, SLC25A17, SLC3A2, SLC47A1, SMAD1, SNU13, SQSTM1, SREBF2, ST13, STC2, STK32B, SYNE3, TACR1, TALDO1, TBC1D8, TBX2, TBXAS1, TENT5C, THBS1, TINAGL1, TNFRSF11B, TNRC6B,
TNS3, TNXB, TRIM16, TRIM16L, TRIM7, TRIML2, TSLP, TSPO, TTLL12, TUBA4A, TXNRD1, UBASH3B, UBBP4, UGDH, UGT1A10, UPP1, VCAM1, VTI1B, WARS1, WNT5A, WNT7B, XRCC6, ZC3H7B, ZNF425, ZNF618

Down-regulated or lower (250):
WSB1, TMEM184A, PGM2, POLL, GPC6, L1CAM, WT1, GLRB, OSBPL10, CA9, CFTR, RGMB, FRAS1, SPANXB1, CCDC190, SERPINE1, TRBC2, PPP2R3A, LAMA5, COL11A1, KRT8, ADRA1D, ARHGAP29, SFXN3, PODXL,
TPD52, PDZD2, WDR27, XPNPEP1, ADAMTSL1, FILIP1L, NCAM2, DEPP1, ENPP1, TMEFF2, FCGRT, FN1, TMPRSS15, ZNF783, PEG3, SPARC, ATP8A1, HTRA1, MOXD1, SHOC1, ADAMTS6, TUBGCP2, ALCAM, ADGRL3, LUM,
CXADR, FGFR2, NAV2, BAG3, NSUN5P1, FGF5, C4A, AUTS2, PDCD11, PLAGL1, ZNF542P, SFRP1, IER5, ADD2, SLC39A8, ARFGEF3, GOLGA8A, FER1L4, CPE, TNC, SDK1, PEG10, MARVELD1, VWDE, TMTC1,
HLA-DQB1, KHDRBS3, DSG2, AHSA2P, FERMT1, KRT81, PRSS12, UGT8, WNK3, TMEM158, TRUB1, ILDR2, TLL1, POM121, GLIPR1, CDH11, ITGA4, DPYSL4, RIMKLA, RIMS1, AKAP12, RELN, AHDC1, CD274, ABL2,
SLITRK2, EDRF1, EREG, PCDH7, FYN, LAMB3, PRDX3, CLEC11A, SLIT2, FERMT3, DHX32, PWWP3B, CEP250, RALGPS2, CTTNBP2, NDUFV1, LZTS2, TENM2, TBC1D9, ZNF703, STRIP2, HBE1, ACTG1, C1orf226, BNIP3,
FAM110C, MMP14, NSUN5P2, MAGI1, GCNT1, XAGE1B, PTPRB, GAS6, WDR90, ENO2, MDFIC, NLGN4X, WFS1, PTPRF, PHLDB2, AFDN, NIPAL1, LDB1, DIO2, ADAMTS9, DYSF, ALDH5A1, MET, MAOA, TIE1,
NBEAL2, CCDC9B, SAMD5, NOLC1, UGCG, PAG1, BCHE, BUB3, ADD3, S100A2, ARMCX2, WDR11, PDZD4, TBC1D4, HCLS1, ZNF496, ADM, ACTN4, PRSS23, APBB1, ZNF385D, ABLIM1, FMN2, ADAM22, DAZAP1,
AXL, KIAA1671, GUCY1B1, LCP1, JPH1, FAM131B, GATAD1, DAPK1, SDC2, EPHB6, ACTR1A, NTNG1, UAP1, COL5A1, NEURL1, TXNIP, SLITRK5, NKX2-1, CPA4, CCNL2, RGS4, XAGE1A, PPP1R9A, ARAP2, CDON,
ERRFI1, COL7A1, ABI3BP, TMEM230, ITGA3, ITGB4, BEX1, PPME1, DMBT1, RASAL2, COL1A2, MOCS1, GOLGA8B, MAGEC1, LFNG, TMSB4X, PITPNM3, NR2F2, MYEF2, LAMA1, CDH12, MYH9, EPHA7, INPP4B, COL9A2,
CAVIN2, DOK5, B4GALNT4, SEMA3B, MFAP4, ALS2CL, CCN1, SFXN2, FAM20B, DNAH6, NRK, COL8A1, ADGRL2, FRMD5, PLS3, EPHA3, PPRC1, EPS8L2, EFNB2, IL7R, DCHS1, KITLG, ERCC2, TAGLN, CAV1

Gene list: Ubiquitin-E3 Ligase Kpc1 Serpine1 GSE131400 1
Study: GSE131400
